Organism: Homo sapiens
Source: Enrichr library RNAseq Automatic GEO Signatures Human
Set type: genes differentially expressed between conditions of a GEO RNA-seq study

Up-regulated or higher (250):
ABCA10, ABCC3, ABCC4, ABCD3, ACAT1, ACMSD, ADAMTS1, ADAMTSL4, ADGRD1, AHRR, AKR1C1, AKR1C2, AKR1C3, ALDH3A1, ALDH3B1, ALOX15, ALPG, ALPI, ALPP, AMBP, AMPD2, ANKAR, ANKHD1-EIF4EBP3, ANKRD52, ANO2,
ANOS1, APPBP2, ARCN1, ARL2BP, ARL3, ASPH, ATAD3B, ATP8B2, BDKRB2, BMP2, BTBD3, C11orf86, C1QTNF6, C5AR1, CACNB2, CCN1, CCN2, CCND3, CD24, CD83, CDKN1A, CEACAM7, CEMIP, CFB, CFH,
CHPF2, CHST13, CHST6, CLTCL1, CNGB1, CNN3, CNNM2, COL15A1, COL4A4, COL9A3, CRABP2, CRB1, CREB3L3, CSRP2, CTH, CTSZ, CYBRD1, CYP4F3, DAB2, DGKA, DLG2, DNAJC22, DNHD1, DSC2, DTX4,
EGR1, ENO3, EPS8L3, FAM114A1, FAM3C, FAT4, FBLN7, FKBP5, FLVCR2, FMOD, FN1, FOS, FTL, GCNT3, GDI1, GLCE, GLP2R, GLUL, GPR173, GSDME, GTF2IP4, HAL, HECW1, HGD, HHIPL2,
HMGCS1, HOXB3, HSD17B7, HSPA1B, IDI1, IGFBP7, INHBB, INSL4, JMJD6, JUN, KCNJ16, KCNJ5-AS1, KCTD20, KIF28P, KLF2, KLF6, KLHL13, KRT17, KRT17P1, KRT17P2, LAMB2, LDLR, LINC03040, LPL, LRP1,
LXN, MAGED2, MAMDC2, MAN1A1, MAP2K6, MAP3K12, MAP3K8, MAP7, MCAM, MEGF9, METTL9, MFAP5, MGST3, MR1, MRC2, MSMO1, MSTO2P, MTMR12, MTRNR2L1, MTRNR2L12, MTRNR2L8, MUC12, MUC13, MUC3A, MVP,
MYO15B, MYO1A, MYRF, NCCRP1, NFIL3, NPIPB5, NR4A1, NRSN2, NXPE3, OLFM1, OPLAH, OPN3, OR51E2, OSBPL10, P4HA2, P4HA3, PAPPA2, PCOLCE, PDE1C, PDE4DIP, PDE9A, PDGFRL, PDIA5, PGM2L1, PHLPP2,
PIP5K1B, PLA2G15, PLCH2, PLD2, PLEKHG1, PLEKHH1, PLXNA3, PLXNB1, PMM2, PON2, PPP1R13B, PPP1R15B, PRR5L, PRRC1, PTGS1, PTN, PTP4A1, PXDN, RBPMS2, RCN1, RDH5, RHOU, RP11-166B2.1, RRBP1, S1PR3,
SCARA3, SDC2, SEC24D, SELENOP, SELENOW, SEMA6C, SEPTIN2, SERP1, SERPINB5, SESN3, SGK1, SHOX2, SLC16A9, SLC17A9, SLC25A35, SLC26A9, SLC2A13, SLC35B4, SLC39A13, SLC46A3, SLC51B, SLC7A7, SLCO2B1, SMIM11B, SNCA,
SPMIP4, SPTB, SRXN1, ST8SIA4, STXBP1, THEM5, TM4SF4, TMEM37, TNS1, TPST1, TRIM10, TRIM16, TRIM16L, TRIM31, TSKU, TTC12, TVP23A, UGDH, USH1C, WIPI1, XXBAC-BPG181B23.6, XXBAC-BPG246D15.9, XYLT1, ZNF658, ZXDB

Down-regulated or lower (250):
AARS1, ABHD14B, ABHD5, AC007325.4, AC013264.1, ADAT3, ADGRE2, ADM2, ADRB2, AFAP1L1, ALDH1A3, ALDH1L2, AMOTL2, ANAPC15, ANK1, APOL6, ARHGAP39, ARK2N, ARMC1, ASNS, ATF4, BACC1, BACE2, BCL6B, BMAL2,
CABLES1, CALD1, CARS1, CASP4, CAV1, CBS, CCNA2, CCND1, CCND2, CD109, CD33, CD44, CDC40, CDCP1, CFDP1, CHAC1, CHST11, CLCN5, CLDN1, CLEC2B, CLIC4, CMTM4, COL5A3, COQ8A, CPA4,
CPEB1, CTD-2207O23.12, CYBB, DDAH1, DDIT4, DDR1, DKK1, DUSP4, DYNC1I1, EFEMP1, EIF2S2, EIF2S3, EIF3C, EMB, EMP1, EPCAM, ETV1, ETV4, ETV5, FAM107B, FAM133A, FAM219B, FAM24B, FBXL20, FEM1B,
FGFBP3, FJX1, FOXN3, FST, FSTL1, GADD45B, GAL, GARS1, GDF15, GKN2, GLI2, GMDS, GOLGA2P11, GPAT3, GPRC5A, GPT2, GRB10, GSR, HCCS, HMGA1, HMGN5, HSD11B2, HSP90AA1, HTRA2, IFIT2,
IFIT3, IFRD1, IFT38, IGF2BP2, IL27RA, INHBE, ITGA6, ITGB4, ITPRIPL2, JAZF1, JDP2, KLHL24, KMT5A, KRT15, KRT7, LAMC2, LDLRAD3, LGI2, LHFPL6, LHX5, LIMA1, LMO4, LRRC8D, LSM10, MAFF,
MAL2, MARS1, MC1R, MED29, MEX3D, MICAL2, MMP7, MOCS2, MPZL2, MSANTD3, MT2A, MUC2, MUC5AC, MXI1, MYEOV, MYZAP, N4BP3, NALCN, NDRG1, NEXN, NFIB, NIBAN1, NPM1, NR1D2, NRN1,
NUPR1, OR51B5, OSBPL6, P2RX5, PACSIN3, PALM2AKAP2, PAM, PARN, PFKFB2, PHGDH, PHLDA1, PLBD1, PLCB4, PNPO, PODXL, POPDC3, PORCN, PPL, PPP1R13L, PPP1R14C, PPP1R7, PRDM8, PROSER2, PRRG4, PSAT1,
PSMA4, PSMC1, PSPH, PTGES, PTPRD, PXDC1, PYCR2, PYURF, RAB11FIP1, RALA, RALGPS2, RAMACL, RARG, RP11-111K18.1, RP11-77K12.1, RPL12P16, RPL9, RSL24D1, RUNX1, SENP2, SERPINE2, SETBP1, SH3KBP1, SHC3, SHMT2,
SHROOM3, SINHCAF, SLC1A4, SLC1A5, SLC26A10P, SLC9A2, SLIT1, SLIT2, SMAD6, SMARCA2, SMIM11, SMIM13, SMS, SORT1, SPOCK1, SPRED1, SQOR, SRSF8, STC1, STC2, STING1, STK40, SYPL2, SYTL4, TBC1D4,
TCEA3, TCF7L2, TFAP2C, TFCP2L1, TGFB2, TLN2, TMED9, TMEM156, TNFAIP2, TNFRSF21, TOMM20, TSPAN8, UAP1L1, UBASH3B, UGCG, UHRF1, ULBP2, UNC13A, UNC5A, VLDLR, XAGE2, XPOT, ZBTB7A, ZCWPW1, ZNF395

Gene list: Bap18 Involved Upregulation Ccnd1 GSE135908 1
Study: GSE135908
